# Top 50 Down-Regulated Genes In HD Rat Striatal Cells PMID28920088

Organism: Homo sapiens
Source: Enrichr library HDSigDB Human 2021
Set type: gene signatures collected for Huntington's disease research
Resource: https://www.hdinhd.org/

Genes (50):
ABCB4, ANKH, ATP10A, AVPR1A, BGN, BNC2, BST1, C1QTNF2, CACNA2D1, CADM1, CCNQ, CD48, CDC50B, CTNND2, EBF1, ENPEP, EPB41L3, EPHA7, ETV1, F2RL2, FGFR1, FLT1, FUT9, GMPR, GRIA3,
GUF1, ISOC1, ITGA4, LPL, METTL5, MMP10, MMP3, PAX6, PCDH18, PELI2, PLN, PRICKLE2, PRRX1, RHOJ, SALL1, SAT2, SERPINE2, SRPX2, THY1, TMEM47, TNNC1, TRAM1L1, TRPC4, VLDLR, ZNF521

Study: PMID:28920088
